Organism: Homo sapiens
Source: Harmonizome dataset Carcinogenome Chemical Perturbation Carcinogenicity Signatures
Set type: small molecule perturbation
Association: gene-small molecule perturbation associations by differential expression of gene following small molecule perturbation
Measurement: gene expression by L1000 assay

Increased expression (17):
COMP, TIMM22, SPAG4, EPHB2, DCUN1D4, REG1B, CPA2, CASP10, REG3A, E2F2, CPSF4, FAM117A, AGPAT4, SLC4A2, OLFM4, P4HTM, NEO1

Decreased expression (31):
- PSMB8 (proteasome 20S subunit beta 8)
- CD81 (CD81 molecule)
- FOS (Fos proto-oncogene, AP-1 transcription factor subunit)
- STUB1 (STIP1 homology and U-box containing protein 1)
- COG7 (component of oligomeric golgi complex 7)
- BAG3 (BAG cochaperone 3)
- VDAC1 (voltage dependent anion channel 1)
- REEP5 (receptor accessory protein 5)
- CRK (CRK proto-oncogene, adaptor protein)
- LYPLA1 (lysophospholipase 1)
- ZNF430 (zinc finger protein 430)
- MRPL30 (mitochondrial ribosomal protein L30)
- PCYOX1 (prenylcysteine oxidase 1)
- NPIPA6 (nuclear pore complex interacting protein family, member A6)
- CDK6 (cyclin dependent kinase 6)
- PSMB9 (proteasome 20S subunit beta 9)
- GDE1 (glycerophosphodiester phosphodiesterase 1)
- MSMO1 (methylsterol monooxygenase 1)
- ZNF136 (zinc finger protein 136)
- MRPL15 (mitochondrial ribosomal protein L15)
- FOSB (FosB proto-oncogene, AP-1 transcription factor subunit)
- TMEM47 (transmembrane protein 47)
- EIF3I (eukaryotic translation initiation factor 3 subunit I)
- DECR1 (2,4-dienoyl-CoA reductase 1)
- TAF1 (TATA-box binding protein associated factor 1)
- SNX24 (sorting nexin 24)
- CREG1 (cellular repressor of E1A stimulated genes 1)
- TUFM (Tu translation elongation factor, mitochondrial)
- OXA1L (OXA1L mitochondrial inner membrane insertase)
- SREK1IP1 (SREK1 interacting protein 1)
- HEATR1 (HEAT repeat containing 1)

Gene list: CRCGN015_MCF10A.WT.HP_24H:D01
serotonin 100.0 um perturbation at 24 h in MCF10A.WT.HP (Carcinogenome)
